MCF7 CELECOXIB 10UM 24H
Homo sapiens, Enrichr library Sciplex Drug Perturbation Signatures 2025

Set type: genes differentially expressed after treatment with a drug or compound
Resource: https://jaspar.elixir.no/

Up-regulated or higher (499):
ABAT ABCA12 ABCA3 ACTG1 ACTR10 ACTR2 ADAR ADGRG6 ADGRV1 ADISSP AGPAT3 AGR2 AHCYL2 AK1 AKAP13 AMZ1 ANAPC11 ANK3 ANKRD26 ANKRD28 ANKS1A ANKS1B ARHGAP35 ARHGEF3 ARID3A
ARID5B ARSD ARTN ASH1L ATF5 ATP2B1 ATP6V0B ATRX ATXN7L1 BABAM2 BASP1 BAZ1B BAZ2A BCAP31 BCAS2 BCL2 BDP1 BICD1 BIRC6 BLTP2 BMAL2 BMP7 BMPR2 BPTF BRF1
BTBD10 BUB3 CADM1 CALCR CALM1 CALM2 CALR CAPNS1 CASK CBFA2T3 CBX5 CCAR1 CCDC170 CCND1 CCNYL1 CCSER2 CCT5 CD276 CDK12 CDK19 CDR2 CDV3 CENPE CEP15 CEP350
CERCAM CFAP44 CFAP97D1 CHD4 CHLSN CLTC CLU CMTM8 CNOT4 COA1 COG5 COG8 COL12A1 COL4A5 COPG1 CPNE3 CRCP CSDE1 CSE1L CSNK1G1 CTCF CTNNB1 CUEDC1 CUL1 CYRIB
DAAM1 DBNDD1 DDAH1 DDX10 DEK DICER1 DIDO1 DIP2A DIP2B DIP2C DNAH14 DNAJC5 DOCK4 DSCAM DSPP DTNB DYNC1H1 DYRK1A EEF1A1 EEF2 EIF1AX EIF2B3 EIF2S3 EIF3E EIF4B
EIF4G3 EIF5B EPB41L5 EPS8 ERBIN ERC2 ESD EXOC4 FAF2 FAM120A FAR1 FBXL17 FBXO11 FBXO42 FGF12 FKBP4 FLNA FNBP1 FOCAD FRMD5 FUS GALNT6 GAPDH GART GDI2
GFPT1 GFRA1 GID8 GIGYF2 GLG1 GLO1 GM2A GNAS GNB1 GNGT1 GNPTAB GOLGA4 GOLGB1 GORASP2 GPHN GRB2 GREB1 GRHL2 GRINA GTF2IRD1 GULP1 H3-3B HDGFL3 HDLBP HEATR5B
HEATR6 HECW2 HERC1 HIBCH HIVEP1 HLCS HMGB1 HNRNPC HNRNPU HNRNPUL1 HOOK2 HS3ST3A1 HSP90AA1 HSP90AB1 IGF1R IGFBP4 IMMP2L INF2 INO80 INPP4B IQANK1 IQGAP1 IQSEC1 IRX3 KDELR1
KDM4B KDM5A KDM5B KIF1B KMT2A KMT2C KPNA2 KPNB1 KRT19 KSR2 KTN1 LAMP2 LARS2 LEPROT LETMD1 LMX1B LOC112694756 LPP LRCH1 LRCH3 LRIF1 LRRC58 LUC7L3 LY6E MAN2A1
MAP3K13 MARCKS MARK2 MARVELD2 MAST4 MAVS MB21D2 MCCC2 MED13 MED27 MEIS2 METTL16 MGA MIS18BP1 MKLN1 MLLT3 MMAB MPHOSPH9 MRPL9 MRPS18B MTCH2 MTDH MTMR12 MTREX MYH14
MZT2A NBEAL1 NBPF15 NCAPG2 NCOR1 NCOR2 NDUFA10 NEK10 NELFCD NEO1 NF1 NFE2L2 NHS NKAIN1 NPM1 NPNT NR2C2 NR2F2 NRP1 NSD1 NT5C3A NUCKS1 NUP54 NVL OGA
OPA3 ORAI2 OS9 OSBPL1A PABPC1 PACS2 PBRM1 PCED1B PCSK6 PEBP1 PERP PFKL PFN1 PGR PHACTR2 PHACTR4 PHF14 PHF20 PHF3 PHIP PHPT1 PIGU PLEC PLK2 PLXDC2
PMEPA1 PNN POGZ POLR2B POLR2E POTEF PPP1R12A PPP4C PPP4R3A PRDX5 PRKAR1A PRKAR2A PRMT2 PROC PRP4K PRPF3 PRPF40A PRR14L PSMB4 PSMD5 PSME4 PTMA PTPRA PTPRE PTPRF
PTPRK PTTG1IP PUM1 PUM2 PYGB RAB31 RAB3D RABGAP1L RAD17 RALGAPA2 RAP1A RASSF8 RBM26 RCOR1 RDX RERG REST RGS6 RHOBTB3 RNF115 RNF169 RNF40 RNFT2 ROCK1 ROCK2
RPL11 RPL18 RPL28 RPL5 RPN1 RPRD1A RPRD2 RPS10 RPS2 RPS6 RPS8 RPSA RRP1B RYBP S100A11 SACK1B SCD SCFD1 SCRN1 SDK1 SEC16A SEC63 SECISBP2 SEMA3C SERF2
SET SETD2 SETD3 SETD5 SFMBT2 SFXN1 SGCG SGMS1 SGO2 SH3D19 SIDT1 SIN3A SIPA1L2 SLC12A2 SLC24A3 SLC25A29 SLC38A1 SLC39A11 SLC39A6 SLC4A7 SLC6A14 SLC7A2 SLC9A7 SLC9A8 SMAP1
SMARCC1 SMARCC2 SMURF1 SMYD3 SNED1 SNTB2 SNX29 SPDEF SPIDR SPNS1 SRPK1 SRRM2 SS18 STUB1 STX16 STX8 SULF2 SUMO2 SVIL TANC2 TBC1D5 TBCD TBCE TBCK TBL1X
TCF3 TCFL5 TET2 TFF1 TFF3 THADA THBS1 THRAP3 TICRR TLK1 TMBIM6 TMED3 TMEM120B TMEM127 TMEM131 TMEM141 TMEM150C TMEM164 TMSB10 TMX4 TPI1 TRAM2 TRIM24 TRIM44 TRIM56
TRIO TRIP11 TRPC4AP TTC3 TTF1 TUBA1B TUBB TUBGCP2 TUG1 TXNIP UBAP2 UBL4A UBN2 UBXN2A UBXN4 UFL1 URI1 USP48 USP6NL USP8 VANGL1 VCP VPS54 VPS8 VWA8
WASF2 WWC1 XRCC4 YEATS2 YWHAB YWHAQ ZBTB11 ZC3H18 ZFC3H1 ZFP36L2 ZFX ZKSCAN1 ZMIZ1 ZMYM2 ZMYND8 ZNF101 ZNF106 ZNF124 ZNF217 ZNF292 ZNF407 ZNF518A ZNF791 ZRANB3

Down-regulated or lower (498):
PDPR, CKAP4, SQSTM1, PCNA, MYO1B, PBX3, NFAT5, CDK7, THRB, NR4A1, GOLPH3, XBP1, RAB22A, SLC19A2, BTBD7, MYH9, ASCC3, EZH2, WWOX, STARD13, CEMIP2, IPO7, EVL, CHD6, HELZ,
NR6A1, CA12, ATOSA, ZNF623, USO1, MYO10, PACRGL, TBC1D9, FBXW7, EMSY, PDCD4, YWHAE, RNF150, SMIM14, YLPM1, WWTR1, LARGE1, BCAS4, NR1D2, MECP2, SKA2, ADCY1, CD46, BRIP1, DIAPH3,
CTNNA1, HSPB1, TRIM33, HS6ST3, COX4I1, POLR3C, AVL9, RALY, NEK7, MTOR, MTCL2, PITPNC1, SYTL4, TUBD1, ABL1, PIK3R1, TBL1XR1, SIAH2, PARD6B, WWP1, NPDC1, FTO, SND1, FRYL, HIVEP3,
SMAD3, PXDN, SLC25A30, CNKSR3, SYAP1, NSD2, RC3H1, GCH1, TSG101, BRCA1, COX6C, SUMF2, NHSL1, FAM168A, RAP1B, CBFA2T2, UBE3C, SLC33A1, DHDDS, KAT6B, FOXA1, PTPRG, SRPK2, ESR1, SIPA1L3,
ATXN7, TTLL10, GTF3C1, RPL38, UGDH, NTN1, SERGEF, OSBPL10, ERLEC1, MYO9B, ESCO1, SYNE2, THOC1, ELOF1, RPLP1, PIEZO1, PIP5K1A, GNB2, RPS3, NQO1, SS18L1, LAPTM4A, CDC42SE1, NOP58, TBC1D1,
USP32, HM13, BAZ1A, DSTN, TPBG, NR4A3, SEC24A, HDAC8, B4GALT1, PREX1, SAMD12, IL17RA, KRT80, NAA38, ARID2, PAIP2, FBXO34, LLGL2, HSDL2, PROSER2, UNK, RPL29, EIF3I, ENSA, NCOA3,
FAM193B, JUP, CLINT1, IKZF2, RNF216, RPL15, ARHGEF28, SPOPL, TTF2, RAD54L2, MYO1E, GNAQ, TPM4, ITFG1, NANS, LITAF, KIF11, SLC6A4, GLYR1, PCLO, TLK2, ZFHX3, PRKCE, FANCC, ERBB3,
AUTS2, GOLPH3L, TSC22D2, RIPK1, HIF1A, ADAMTS19, FAM174B, NUMB, RPL37, TCF25, PIKFYVE, CDK6, BRAF, TSEN54, NR4A2, IDI1, UBA1, IVD, AK3, VPS13A, NPLOC4, COX8A, NECAB1, LRIG1, FXYD3,
SEC23A, GSPT1, ILF3, NRIP1, MAU2, MBD5, N4BP2L2, TGFBRAP1, FIGN, RPS21, AREG, PDS5B, SLC41A1, LURAP1L, GATA3, SULT2B1, APBB2, PSMD1, RSBN1L, SPAG9, ARFGEF2, GPR107, AGTPBP1, VGLL4, MDM2,
CSNK1G3, IFI6, APPBP2, WDFY3, FAM133B, BLVRB, TRAFD1, CDK13, CUL5, RPL13A, DLC1, YWHAZ, PTGES3, PPM1D, DIS3L, MIDEAS, AFF1, FERMT2, NMD3, GPRC5A, ZSWIM6, MAGI3, ACACA, AHNAK, KRT18,
ZNF804B, PPP6R3, ARID1A, FAM120B, GTF2F1, TPM3, ABTB2, TRIM37, IDE, EIF3H, TRPS1, SNRK, ST3GAL1, DGCR2, EEA1, CUX1, MROH1, ZNF718, UBE2B, PRRC2B, PLCB1, EHD1, STX12, GSE1, LDLR,
PHYKPL, HNRNPAB, TMEM64, STIM2, RPLP2, APOD, PPP4R1, STK38, TARBP1, VPS72, ENO1, MNAT1, ACTN4, CLIC4, CDC73, PTEN, KPNA6, GMDS, PI4KA, EXOC6B, PPIB, ABCC3, NUP88, TK1, VAV3,
ARHGAP44, NUP98, RPL30, DDB2, EZR, ATP8B1, EEIG1, CPSF7, RNASE12, INVS, YES1, TSEN2, KDM2A, ADCY9, FZR1, RPS12, POLK, SERINC5, RNF213, VAMP2, INSIG1, MAP7, PDXK, SFI1, ARID4B,
PTGES2, SLC25A25, PACSIN2, TNK2, UBB, ERCC1, MYOF, FLNB, TTC17, FNDC10, FOXO3, ATP6V0E1, TULP4, TXLNG, QTGAL, MEF2A, TNKS2, TMCC1, GLE1, CAPZB, BICDL1, SNX14, GAA, SHISA5, DAPK3,
TAC4, MYADM, ATP5MC1, ERBB4, SCAPER, BSG, RPS7, TFRC, RBM41, ZNF236, CCNI, HCFC1, UBC, TMEM41A, CARMIL1, MAN1A1, PIP4K2A, PRKAG2, SENP5, DAG1, KDM3A, ARHGAP5, OSGIN2, SEPTIN9, SACK1H,
ANO10, RPS11, SASH1, DCDC2, NDUFS4, GPATCH8, ATXN1, CDC42BPB, MARK4, COX7C, MAML3, COPE, SPPL3, TRERF1, GPC6, DCP1A, RBM39, LRP1B, ABHD2, PARK7, TOPBP1, EMC7, RSF1, UIMC1, RACK1,
CTSD, RHPN2, IGFBP5, ENOSF1, SYNJ2BP, PRIM2, PARD3, PTBP2, RPS9, SPC25, HECTD4, VMP1, RPL27A, WEE1, BBLN, CBX3, DNAJC1, TPD52L1, RHOA, MGP, TMEM245, RPL32, RNASE3, SPOP, DDX6,
PCF11, ZFR, ECPAS, SPG7, NAV1, PPP2R5E, BCAS3, NEDD9, NSMCE2, ARRB1, CCNF, RPS4X, SYTL2, TMEM165, PLEKHA5, DLGAP3, H2BC8, SCYL2, ZNRF1, CLASP1, RASAL2, MSI2, RTN4, TSPAN14, SNRNP200,
TUBA1A, NOVA1, SCAMP2, GNS, AFF4, RANBP9, MRPS27, SBNO1, MASTL, TM7SF3, RSRC1, ARHGAP24, ETF1, SLC20A2, DNMBP, NPC2, NUFIP2, TMTC3, PCYOX1, RNASE1, KRT8, CLASP2, DTNA, SMC4, TP53INP1,
FOXP1, KIAA1958, SKP1, ATXN2, MXD1, AKAP8L, COX7A2, DSCC1, RPS6KB1, ARPC4-TTLL3, CDT1, BFAR, RPS29, THSD4, DCTN4, GIT2, PSMB7, ARFGEF1, UVRAG, LRBA, MACF1, FUT8, XRCC6
